Gene set: CDK12
Species: Homo sapiens
Database: Harmonizome dataset LINCS L1000 CMAP CRISPR Knockout Consensus Signatures
Description: cyclin-dependent kinase 12.  (NCBI Entrez Gene Database, 51755)
Link: https://ncbi.nlm.nih.gov/gene/51755
Set type: gene perturbation
Association: gene-gene associations by differential expression of gene A following perturbation of gene B
Measurement: gene expression by L1000 assay

Increased expression (250):
CA2, CLU, KRT14, IFI27, LTF, STOM, KRT5, MSX1, PCNA, GPX3, JCHAIN, SFRP1, SERPINB2, CDKN1A, KRT15, MMP9, PLTP, SELENOP, CD59, LITAF, SLPI, CSTA, PI3, DEFB1, CRYAB,
ELL2, TFPI2, CXCL12, ARG1, COL4A5, FOXF1, HSPB1, ADM, NIBAN1, SERPING1, KRT23, CPM, H2AC6, PRKAR2B, MAFB, IFITM1, MT1H, CLC, AKR1B10, KRT6B, TCN1, POU2AF1, PPBP, KRT17, RAB13,
MKNK2, SERPINB5, DNAJB6, PRDX2, HSPA1A, HSPB8, EXT1, KRT16, PEG10, CD52, OLFM4, IL1RN, GRN, SORBS3, S100A9, CDH1, MIR22HG, CCL19, GNG11, MT1HL1, SLC4A4, TFPI, MT1E, PERP, SPRR1B,
MT1F, PSAP, KRT6A, AZGP1, CITED2, ZNHIT1, PTGES, CAMK2N1, RTN2, PLIN1, CD36, TUBA4A, CNTN1, ATF3, GNG12, AQP3, ZNF395, SDC4, DEFA4, DNAJA3, MVP, MGLL, MS4A1, SPRR1A, DSP,
TACSTD2, HSPA5, MT1X, MAP1LC3B, C1S, MT2A, ADIPOQ, BMP2, MT1G, MXI1, CRCT1, PFKFB3, ABCA1, ADAMDEC1, CXCL14, ASNS, SGK1, SLC2A3, TBX3, TXNIP, TNFSF10, ANXA3, FOXC1, PRG2, SERPINB7,
RBPMS, SOWAHC, G0S2, SCGB2A2, SOX9, FKBP11, DDIT3, GSTK1, DUSP5, POLR2D, STC2, PITX1, IL7R, H2BC5, CDC42, TUFT1, SNRPD2, GZMK, CXCL13, SDC2, FCGBP, CD14, ENPP2, CNOT4, CHAC1,
LYPD3, GM2A, SALL1, MITF, CES1, STK17A, VTCN1, AHNAK, LTB, AVPI1, CLCA2, MAFF, ACTN1, CEACAM1, HEY1, ROBO1, PACSIN2, UROD, GABRP, FSTL1, GZMA, BHMT2, S100A11, TMEM45A, S100A7,
NFIL3, ZMYND8, TMEM140, ATP5MF, CTSG, RND3, CDA, DNAJB9, RELN, CA12, CRK, CLCA4, GRAMD2B, TENT5C, NPC1, ATP1B3, TMEM59, SAT1, PURA, LIMA1, SPRR2B, PGF, BPGM, TMBIM6, F3,
ITGB3, CLTB, MAP3K7CL, S100A8, BAG3, IFI6, ARPC1B, EMC3, NDEL1, CYTL1, ADH1C, NCOA4, SOD2, MPO, NDUFB2, RRAGC, CREM, OGA, JUND, SLC9A1, PPP1R1A, MS4A3, ETS1, FABP4, GADD45A,
CD63, HECA, XIC, GSTT1, MYO6, TNFRSF12A, EZR, IVNS1ABP, CALML3, SERF2, MAP4K4, PLAUR, KLF6, HBP1, TFG, EGR1, PEBP1, ACKR3, ABHD4, SERPINB3, ZNF394, CEACAM7, SLC25A13, MAL, AHNAK2

Decreased expression (250):
BGN, WT1, TBC1D31, PLN, SORL1, SFRP4, DPYSL3, LAMP5, PCP4, ZFPM2, CEP15, RPS4Y1, COL10A1, ALCAM, TXNDC9, CCN2, HPGD, TSPAN7, MYH11, PTGIS, COL11A1, CDC42EP3, FBXO21, ASPN, NDNF,
SEMA3C, MYO5C, SKIC8, AKR1C3, GAS1, AEBP1, COMP, POLG2, SULF1, ENPP1, CMAHP, POSTN, RAB15, CEACAM5, NEBL, CD200, MSLN, TSPAN8, STEAP1, YTHDF1, GSTA4, MYB, HMGB3, CDC45, TRIP13,
CADM1, FBP1, AOPEP, LTBP2, MGP, CDH11, PLS3, CD38, TAGLN, ABHD2, THY1, CADPS2, CASP10, PRIM1, C11orf71, POLE2, RHOBTB3, ZW10, CLIC5, CEMIP, RPRD1A, SPOCK1, ENOPH1, SMYD3, PTGER2,
CDC7, MACF1, ATP10B, ADGRF5, FZD6, TARDBP, RNF128, FRY, EMX2, DIP2C, QPCT, CEP55, DSCC1, DDAH1, TRIB2, NR2F1, DHRS2, LDLRAD4, PDLIM3, LMNB2, ACSL5, TSPYL5, ALDH1A2, LACTB2, TMSB15A,
MEF2C, RXYLT1, AGPAT5, STK26, TDO2, HOXC6, TBX2, SPON1, SLC2A4RG, B4GALT6, ATAD2, CALB1, PRMT3, MICU2, PTGER4, HEPH, LY86, MICAL2, NKX2-1, C2CD5, GPX2, FABP6, RAMP1, CEL, GATA6,
BPIFA1, DOK5, FGG, CCR2, SLC38A1, CEACAM6, FAR2, TOX3, GLB1L2, NCAPD3, HS3ST1, GGCT, SERPINF1, PIP5K1B, RGCC, AGR2, SYT1, PCSK1N, SLC15A2, SPRY1, SFTPB, RNF43, PDGFRL, RADX, TEAD4,
PIMREG, SCGB1A1, ASCL1, FAM3C, CDKN3, TNNC1, SCN3A, SQLE, MAP3K5, SMAD3, CYP4B1, OIP5, ECT2, NEIL3, UGT8, CD93, MAPK9, EMP2, CKAP2, RNF144A, APBB2, DPEP1, ST18, TIMM9, SPINT2,
ANOS1, LRRC8B, RAPGEF5, ALDH5A1, RPS6KA2, SLC27A2, XYLT1, CCP110, KDM5D, GPD1L, CSGALNACT1, EPYC, HS2ST1, COXFA4L2, PBX1, SFTPC, PPP3CA, AASDHPPT, EAF2, CALCA, LRP8, CDKN2C, EMC9, IDH3A, ADGRG2,
SLF2, CPT1A, PDE10A, PRKDC, TBC1D9B, FLI1, ACYP1, ZFAND1, ABHD11, LRRC15, PRUNE2, RPS6KC1, RFX5, CCNB1, TCTA, ACAD8, MAD2L1, ACTA2, DACT1, TPSAB1, PDGFC, ISLR, OGN, TTC19, LIPT1,
NEK2, APIP, ANKRD36, DGKD, ESD, DPYSL2, RAD51AP1, NGLY1, PPP2R3C, CIT, OXA1L, MB, NIT1, MACROD1, RMI1, ADARB1, ALDH3A2, SF3A2, CPE, JCAD, TIA1, BUB1, CCN4, CYC1, RALGAPA1
